CPC006 MCF7 6H-l-690,488-10.0
Homo sapiens, Enrichr library LINCS L1000 Chem Pert

Set type: genes differentially expressed after treatment with a drug or compound
Resource: https://clue.io/

Up-regulated or higher (33):
AASS, ABCA4, ADH5, AURKA, BIRC2, CACNA1G, CEP76, COMMD8, CPD, DCK, DICER1, ERAL1, GRN, GTF2H3, H2BC8, HDGFL3, HSPH1, IFNAR1, KIR2DS5, KNG1, NKAPD1, PAX4, PLCE1, PSMA7, SIRT3,
TCP11L1, TLCD3A, ULK2, UTP25, WASHC3, ZC3H7B, ZWILCH, ZWINT

Down-regulated or lower (32):
AFF1, ANKRD36BP2, ARHGAP25, CARMIL1, CASP1, CCDC33, CCHCR1, CDC14B, CHKA, CPNE3, DAXX, DENR, DRD1, DYRK1B, EGFR, FPGS, GULP1, H2AC11, HLF, HLTF, HROB, NALF2, NEDD4L, NFIB, NOP14-AS1,
OR10J1, PLXND1, RASA1, RPL39L, TFDP1, TMEM109, WNT6
